Organism: Homo sapiens
Source: Harmonizome dataset Carcinogenome Chemical Perturbation Carcinogenicity Signatures
Set type: small molecule perturbation
Association: gene-small molecule perturbation associations by differential expression of gene following small molecule perturbation
Measurement: gene expression by L1000 assay

Increased expression (21):
- E2F2 (E2F transcription factor 2)
- CCDC92 (coiled-coil domain containing 92)
- KIF5C (kinesin family member 5C)
- IKZF1 (IKAROS family zinc finger 1)
- PRR7 (proline rich 7, synaptic)
- PHKA1 (phosphorylase kinase regulatory subunit alpha 1)
- ABL1 (ABL proto-oncogene 1, non-receptor tyrosine kinase)
- SPDEF (SAM pointed domain containing ETS transcription factor)
- FKBP5 (FKBP prolyl isomerase 5)
- MAEA (macrophage erythroblast attacher, E3 ubiquitin ligase)
- B4GALT2 (beta-1,4-galactosyltransferase 2)
- DENND2D (DENN domain containing 2D)
- FPGS (folylpolyglutamate synthase)
- SLC75A1 (solute carrier family 75 member 1)
- ACIN1 (apoptotic chromatin condensation inducer 1)
- U2AF2 (U2 small nuclear RNA auxiliary factor 2)
- CRIPTO3 (cripto, EGF-CFC family member 3)
- MUC6 (mucin 6, oligomeric mucus/gel-forming (gene/pseudogene))
- CDK9 (cyclin dependent kinase 9)
- MAP3K10 (mitogen-activated protein kinase kinase kinase 10)
- PPP2R1A (protein phosphatase 2 scaffold subunit Aalpha)

Decreased expression (30):
- UFM1 (ubiquitin fold modifier 1)
- TRAPPC3 (trafficking protein particle complex subunit 3)
- YME1L1 (YME1 like 1 ATPase)
- STXBP2 (syntaxin binding protein 2)
- CTNND1 (catenin delta 1)
- NRIP1 (nuclear receptor interacting protein 1)
- ABI1 (abl interactor 1)
- PPIC (peptidylprolyl isomerase C)
- ACAA1 (acetyl-CoA acyltransferase 1)
- STX12 (syntaxin 12)
- UQCR10 (ubiquinol-cytochrome c reductase, complex III subunit X)
- DDX1 (DEAD-box helicase 1)
- MRPS15 (mitochondrial ribosomal protein S15)
- NCKAP1 (NCK associated protein 1)
- STAM (signal transducing adaptor molecule)
- PLSCR4 (phospholipid scramblase 4)
- TVP23B (trans-golgi network vesicle protein 23 homolog B)
- TTC28 (tetratricopeptide repeat domain 28)
- AZIN2 (antizyme inhibitor 2)
- DNAJC15 (DnaJ heat shock protein family (Hsp40) member C15)
- MTPAP (mitochondrial poly(A) polymerase)
- NDUFA10 (NADH:ubiquinone oxidoreductase subunit A10)
- TMX2 (thioredoxin related transmembrane protein 2)
- AGO1 (argonaute RISC component 1)
- FAM8A1 (family with sequence similarity 8 member A1)
- MTX2 (metaxin 2)
- PRPF18 (pre-mRNA processing factor 18)
- FBXO3 (F-box protein 3)
- DMXL1 (Dmx like 1)
- COL8A2 (collagen type VIII alpha 2 chain)

Gene set: CRCGN015_MCF10A.TP53.M_24H:N09
isobutyl nitrite 10.7 um perturbation at 24 h in MCF10A.TP53.M (Carcinogenome)
